Organism: Homo sapiens
Source: Enrichr library LINCS L1000 Chem Pert
Set type: genes differentially expressed after treatment with a drug or compound
Resource: https://clue.io/

Up-regulated or higher (12):
ABI2 AKT1 ARRB2 BCR C6orf62 CAP2 CDKN2D DNTTIP2 EIF4B PCMT1 PTK2B WASHC3

Down-regulated or lower (18):
POLB, NRTN, MTCL1, SATB1, NRSN2, AKTIP, PPP2R5A, NOX4, H2BC8, GM2A, CASP6, CALU, CTSE, EIF5A, NR4A3, ACOX1, CLEC7A, CCND1

Gene list: CPC013 PC3 24H-btb06091sc-10.0
